Organism: Homo sapiens
Source: Enrichr library LINCS L1000 Chem Pert Consensus Sigs
Set type: genes differentially expressed after treatment with a drug or compound
Resource: https://maayanlab.cloud/sigcom-lincs/#/Download

Up-regulated or higher (244):
PRC1, FZD2, SORD, SLC34A2, DMBT1, DEPDC1, S100A8, CEACAM5, SCD, IRX5, MREG, TNFSF13, HSPB1, KCNJ15, PDZK1IP1, RACGAP1, CXCL6, SLC39A8, BMP7, CXADR, ATF5, ENC1, TUBB6, PPP3CA, HSPB8,
TENT5A, IKBKE, DACH1, RNF167, FKBP5, ALDOC, APBB2, NDP, KRT19, TMEM176B, CPA3, LMO3, ADI1, CDS1, ST14, STMN1, NCK1, ENTPD3, TMT1A, NUSAP1, FKBP14, TJP2, SOSTDC1, SPAG5, MAOA,
PIK3R1, PIAS1, CLDN1, CCNA2, PLEK, METRN, MAP7, BARD1, MYBL2, TCIM, NME5, TMEM176A, CCNB2, DNAJC7, PDZRN3, LIPG, GRIA2, TUBA4A, RDH11, TNFAIP3, DEFA5, CHL1, RRAGD, DBF4, SNAP25,
SMC2, PRKCB, WFDC2, TMPO, CDC20, CDC25B, ANXA6, BCHE, HP, ATF3, CXCL8, CTSC, MS4A6A, RGS4, PRPH, SFTPD, GNAI1, TCEAL2, SMARCE1, CEACAM6, CLIC3, ARL6IP1, ALDH2, SMC1A, RAB14,
EIF5, UGT8, PPA2, SDC2, NHERF1, CYP4B1, VSIG4, PTGDS, TPX2, NMU, S100A2, SERHL2, REG1B, GALNT3, AMACR, CPVL, TGM2, RFC5, NEK2, CRABP1, FMO3, IL6, CCL18, EMP2, GPM6A,
CENPE, CEP55, TFRC, TRIP13, HMGB2, CDV3, CHI3L1, GLIPR1, EXPH5, MMP7, PCP4, FAM107A, UBE2C, NUDT9, MEIS2, DBI, MRPL42, ATG3, BUB1, CLU, TPD52L1, ARPC3, HS3ST1, KDM5A, FMO2,
ACTG2, CXCL1, PTTG1, HES1, PLAU, KIFC1, RAB25, UCHL1, KRT13, GPRC5A, DLGAP5, MNDA, GALNT12, SERPINA3, CXCL2, XRCC5, SPRR3, GNAS, SORBS2, TTK, PLTP, EHF, HLA-DQA1, NCAPH, DDX24,
GLUL, DUOX2, DRC9, RPL36AL, SFPQ, KRT5, HOXA5, LCN2, CLIC2, BEX1, ITGB6, ZNF274, GINS2, RARRES1, PAN2, TUBB3, CCNB1, LAMP3, MGP, KRT7, INSIG1, LYN, KPNA2, CDH3, TMPRSS11E,
DLG1, BHLHE40, SLC5A6, PAK6, MBD2, SQLE, RNF139, PTPN13, GATM, MYBL1, F3, TMPRSS4, KIF20A, TSPAN5, CLDN7, MMP12, GINS1, GSK3B, SPTAN1, HEBP1, LY6D, RAD23B, SAP30, OLFM4, MSMO1,
HSPA8, IRF6, MAPKAPK5, SELENOT, SLC25A5, NEBL, DLST, CD163, CDC42, REG3A, GPHN, CENPU, PLOD2, PDIA3, CKS2, PLK1, PEBP1, FAM171A1, CDKN3

Down-regulated or lower (246):
A2M ABCC3 ABCC4 ABCG1 ACADM ACADVL ACTA1 ADARB1 ADCY1 AEBP1 AKR1B1 AKR1B10 AKR1C1 AKR1C2 AKR1C3 AKR7A2 ANGPTL2 ANKRD11 ANXA4 APOD ARG1 ARMCX2 ARMCX6 ARNT2 ASS1
AXL BAMBI BGN BHMT2 C1S CAMK2N1 CASD1 CASP10 CAV1 CCN2 CD40 CD55 CD93 CDA CDH13 CDH5 CEMIP CES2 CHAC1 CHIC2 CIAO2B CKM CLEC3B CLIC5 COL15A1
COL18A1 COL3A1 COL5A1 COL6A2 COMP COX7A1 CXCL14 DDX3Y DEGS1 DENND5A DIPK1A DKK1 DLD DLK1 DMPK DNAJC12 DPYSL2 DSC1 DUSP4 DUSP6 EAF2 EDEM1 EEF1A2 EHD2 EIF1AY
ELOVL4 EPS8L2 ERAP1 ETHE1 ETV5 F2RL1 F5 FAM3C FBLN2 FEZ2 FGB FHL2 FKBP9 FLG FN1 FOSL1 FTH1 FUT1 GABARAPL2 GALC GAS2 GCLC GCLM GCNT3 GDF15
GLRX GPER1 GRB10 HADHB HAL HDAC4 HPCAL1 HSD17B2 HSPB6 HSPG2 HTATIP2 HTRA1 ICAM2 IFITM2 IFNAR1 IGF2BP3 IGFBP1 IKZF1 IL1RAP INHBB INHBE JAG2 KCTD12 KDM5D KIF13B
KLHL41 KLK5 KRT14 LEF1 LGALS3BP LRRC15 MACF1 MAGEA3 MAGEA6 MFAP2 MGAT4B MGLL MN1 MNT MTCL1 MXRA5 MXRA7 MYC MYH1 MYH10 MYH2 MYL1 MYL2 MYOF NID1
NME3 NOTCH3 NPAS2 NPTX2 NR3C1 NT5E NVL NXN PACSIN2 PDGFD PFKL PIEZO2 PIGB PLA1A PLA2G4C PLD3 PLEKHA5 PLIN2 PLVAP POLG2 POSTN PRKCQ PRMT3 PSMB10 PTTG1IP
PUS7 PXN RAB40B RBCK1 RELB RFTN1 RGCC RGS10 RGS5 RPIA RPS4Y1 RTN2 SAMSN1 SCCPDH SCGB1D2 SCGB2A1 SEC14L1 SEH1L SERPINE2 SH2B3 SHC1 SIRT3 SLC16A1 SLC1A4 SLC20A1
SLC30A1 SLC39A14 SLC75A1 SLC7A1 SLC7A5 SNAI2 SOS2 SPOCK1 SPRY1 SPRY2 SPRY4 SQSTM1 SRPX SSBP2 STC2 SULT1C2 SWAP70 SYNM TCFL5 TGFB1 TGFBR3 THY1 TIMP3 TM4SF1 TNNC2
TNNI1 TNNI2 TP53I3 TPM2 TPM3 TRIB2 TRIB3 TSG101 TSPAN4 TSPAN7 TXNRD1 USP9Y VDAC1 VEGFA VWF WDR13 WDR45 WEE1 ZEB1 ZNF395 ZNF423

Gene list: AGI-5198
